Cyclohexanone
Homo sapiens, Enrichr library LINCS L1000 Chem Pert Consensus Sigs

Set type: genes differentially expressed after treatment with a drug or compound
Resource: https://maayanlab.cloud/sigcom-lincs/#/Download

Up-regulated or higher (247):
ASB9, PROM1, METTL17, KCNS3, ANXA4, MYH11, KMT2A, TF, KCNJ15, PDZK1, DOK5, RPL10, NME4, NR1H4, BBOX1, RHOB, SLC25A37, TRAF4, ABCA8, ST6GAL1, CAV2, PPFIBP2, ADH1C, IL1R1, LYN,
EPHA3, ITIH3, ADGRG6, CASP10, CFI, TIAM1, SLC25A5, MST1, PLK1, INPP4B, GOT1, SYT17, SERPINF1, CADPS2, VIM, C4BPB, HOXA10, GAP43, ECM2, EPS8, RNF128, PLN, NAE1, FLOT2, MET,
MUC4, PSD3, TGM2, PLP1, AKAP12, BHMT, AMIGO2, HTR2B, SPRY2, FST, ZBTB20, COL14A1, SALL1, HLF, KCNK1, PAPSS2, SGK1, PON1, MYO5C, APLP2, FLNA, DLC1, TACSTD2, NID1, MITF,
ACAT1, ADAMTS1, HAPLN1, CRYBG1, ANXA1, HSD17B11, CD200, ALDH1A2, PDGFRA, CCN2, AHSG, CBR3, APEX1, GULP1, CCL18, KRT18, MDFIC, SLC25A6, AKAP1, RGS4, JPT1, FHL1, MAOB, KRT19, UGT2B28,
ZNF331, ADH5, INHBA, DKK1, SLC6A14, FBP1, RPL39L, CSRP2, TFPI2, OXA1L, TCIM, GSDMB, HERPUD1, SLC1A1, FGB, OGN, CCT8, TNC, PDHX, SLIT2, ID4, MAPK13, SEPHS2, GRB7, TPSB2,
THBS2, ANXA2, PRPS2, CCN1, SMPDL3A, WDTC1, ANKRD6, GPNMB, GGCT, RAP1GAP2, PPP3CA, CALD1, SAMD4A, CDKN2A, ZNF83, FLRT3, HSD11B1, KIAA0753, NDP, MOXD1, CPE, EML4, ASPN, HS3ST1, MAMLD1,
KRT8, CX3CL1, ENPP2, CPB2, HSD17B6, SEPHS1, SC5D, APOA2, TMEM135, GPRC5B, SCRG1, CDK14, TLE1, CES1, TMC5, JUND, PPP2R3C, FGG, ARMCX1, ACOX2, CNDP2, PDLIM4, GOLGA8A, ENOPH1, VCAN,
DHRS2, TM4SF4, GABRP, SNRNP70, ZNF512B, SLC3A1, MYO1B, GATM, RNH1, PTPRG, SGCE, LMOD1, KCNJ16, DCUN1D4, FABP7, AHNAK, SHISAL1, CLDN8, LGALS1, RAMP1, RBP4, COBLL1, NUP85, DEFB1, FASN,
DAPK1, CES3, EIF5A, ZNF586, SATB1, PRR11, PLEKHA5, PLLP, LGR4, CNN1, CYP2C8, LITAF, ATP2B1, SLC47A1, OTUB1, TBC1D1, SDC2, CIAO3, P3H2, VAMP8, TUFM, HPGD, CXCL6, OLFM4, CLDN10,
ADIRF, PNN, ACVR1B, TMSB15A, CDH2, PCOLCE, MTUS1, APOD, ECI1, HMGCS1, NOTCH2NLA, PTN, FXYD2, SERPINA1, CCNF, TNFRSF11B, IGF1, SULF1, FEZ1, YWHAE, SLC17A9, ESR1

Down-regulated or lower (247):
VWF, ANXA3, CDKN1C, SAMSN1, TRIO, MMP9, ENPP4, PRKAR2B, MYOT, SLN, MYL1, CYB5R1, SCG5, COG5, GPER1, SERPINB7, FXYD5, PTP4A3, TRAF3, RORA, MRPS16, CXCL13, RIT1, MEIS1, ATP8A1,
SLC2A1, NSG1, RBP1, PLOD1, LOXL1, KLF5, MN1, ITGA2B, DEFA5, TTN, RCOR1, PLSCR3, SLPI, RGS10, KRT23, GPATCH8, TGFB1, CHN1, GIMAP6, KLHL41, KLK5, NOTCH1, PRKCQ, PYGM, LAMP3,
C1QB, ATP6V0E1, MYL2, BRD4, KCNQ1, PAX5, MNAT1, AUTS2, COTL1, CYBB, MYBPC2, MYCN, PCNA, DLK1, SMYD3, SERPINB2, GALNT2, CEACAM5, E2F2, KLK6, KRT16, CHI3L2, FZD10, RBM34, RPS6KA5,
SPOCK2, CD9, BIK, PLAGL1, MYH2, ADAM9, BASP1, IGF2BP3, SPAG1, POGLUT1, TSPAN15, CST7, CLIC3, ITM2A, GCLC, CLC, EGFL6, IFI30, WASHC4, LGR5, CCL5, CDH5, NBL1, LY6G6D, KRT6A,
CD163, FCGBP, CRTAC1, GPX3, ACTA1, PSMD14, TNNC1, KCNJ2, CKM, CDH17, PCLAF, PRKCZ, IFITM1, GGH, KDM3A, CDC42SE1, UCP2, MBOAT2, RPS5, ZMAT3, LYPD1, CLCA2, RUNX3, MAML1, FOSB,
PPBP, INPP5A, CD8A, ST6GALNAC2, SERPINB5, CSF2RB, AP5M1, STC2, JADE2, FABP4, GRK5, S100P, CYP1A1, LEF1, PF4, TLE4, PEX11A, CACNA1A, RTN1, CHCHD7, ABCG1, RETREG3, PTPRN2, ZFP36, MB,
PODXL, CRABP1, MEF2C, NPC2, THOC2, FKBP10, RNASE6, NELL2, CELSR1, CCDC86, TNNI1, FXYD3, WIPF1, APOBEC3G, TIMP4, NDUFA3, SUB1, KLF4, CHD7, DNM1L, VLDLR, CACNA2D2, C3, TIMM9, TFF3,
TNNT1, TNFSF4, FCER1A, POLR2L, ADGRG2, TNNC2, FTH1, FAM162A, PKIA, LIMK2, COL9A2, RESF1, CHGB, TYMS, STK10, LYRM4, MUC5B, COXFA4, MARCKS, ALDH3A1, C1QA, WNT4, MALL, RPL26L1, BID,
KLK8, STK38L, MLF1, TNNI2, KRT15, RGS1, LPAR2, SLURP1, SMARCD3, ITGA4, RAMP3, TIGAR, KCNK3, QPRT, COL3A1, SLC12A8, PKP2, ATP7A, CCL4, ID1, TNFAIP3, CSTB, EPHB2, CDHR1, RNASE1,
PRSS21, MFNG, AKR1C2, OGFOD3, PADI2, TSPYL5, ABCC4, GMIP, TMEM14A, LRIG1, ACAP2, CYP26B1, CYFIP2, TRIM16, RAB40B, BCL11B, TNPO1, CR2, CFB, MT1X, ZBTB16, LCK
